Gene list: CPC006 MDST8 6H-BRD-K71726959-122.55
Species: Homo sapiens
Database: Enrichr library LINCS L1000 Chem Pert
Set type: genes differentially expressed after treatment with a drug or compound
Resource: https://clue.io/

Up-regulated or higher (79):
- RMC1 (regulator of MON1-CCZ1)
- BLOC1S1 (biogenesis of lysosomal organelles complex 1 subunit 1)
- FKBP1A (FKBP prolyl isomerase 1A)
- P2RY13 (purinergic receptor P2Y13)
- DPT (dermatopontin)
- CTNNA1 (catenin alpha 1)
- KIF22 (kinesin family member 22)
- IFNGR1 (interferon gamma receptor 1)
- AKAP6 (A-kinase anchoring protein 6)
- ADA (adenosine deaminase)
- MAPKAPK2 (MAPK activated protein kinase 2)
- MACROH2A1 (macroH2A.1 histone)
- ASMT (acetylserotonin O-methyltransferase)
- CYB561 (cytochrome b561)
- ERG28 (ergosterol biosynthesis 28 homolog)
- GGCX (gamma-glutamyl carboxylase)
- CARHSP1 (calcium regulated heat stable protein 1)
- DNAJC15 (DnaJ heat shock protein family (Hsp40) member C15)
- HIF1A (hypoxia inducible factor 1 subunit alpha)
- BCR (BCR activator of RhoGEF and GTPase)
- ANAPC5 (anaphase promoting complex subunit 5)
- CALM1 (calmodulin 1)
- DYNLL1 (dynein light chain LC8-type 1)
- DR1 (down-regulator of transcription 1)
- ZWILCH (zwilch kinetochore protein)
- CDC14A (cell division cycle 14A)
- GRM4 (glutamate metabotropic receptor 4)
- IMPDH1 (inosine monophosphate dehydrogenase 1)
- PIK3R4 (phosphoinositide-3-kinase regulatory subunit 4)
- ZNF93 (zinc finger protein 93)
- BCL6 (BCL6 transcription repressor)
- POLR1HASP (POLR1H antisense, pseudogene)
- GAL (galanin and GMAP prepropeptide)
- TAF1D (TATA-box binding protein associated factor, RNA polymerase I subunit D)
- WNT7A (Wnt family member 7A)
- GATA3 (GATA binding protein 3)
- SEC63 (SEC63 protein translocation regulator)
- LMO4 (LIM domain only 4)
- NPRL2 (NPR2 like, GATOR1 complex subunit)
- CTDSP2 (CTD small phosphatase 2)
- NRP1 (neuropilin 1)
- ZNHIT1 (zinc finger HIT-type containing 1)
- WSB2 (WD repeat and SOCS box containing 2)
- IFNW1 (interferon omega 1)
- ATP9A (ATPase phospholipid transporting 9A)
- DCAF8 (DDB1 and CUL4 associated factor 8)
- ZP2 (zona pellucida glycoprotein 2)
- BABAM2 (BRISC and BRCA1 A complex member 2)
- ARFGEF1 (ARF guanine nucleotide exchange factor 1)
- SPEN (spen family transcriptional repressor)
- CDC42EP1 (CDC42 effector protein 1)
- ATG3 (autophagy related 3)
- AHCYL2 (adenosylhomocysteinase like 2)
- WASHC4 (WASH complex subunit 4)
- CREB1 (cAMP responsive element binding protein 1)
- IL13RA1 (interleukin 13 receptor subunit alpha 1)
- ZPBP (zona pellucida binding protein)
- CPS1-IT1 (CPS1 intronic transcript 1)
- ZNRF4 (zinc and ring finger 4)
- LAMB4 (laminin subunit beta 4)
- CAPN6 (calpain 6)
- ZRSR2 (zinc finger CCCH-type, RNA binding motif and serine/arginine rich 2)
- ATP6V0C (ATPase H+ transporting V0 subunit c)
- HSPA1L (heat shock protein family A (Hsp70) member 1 like)
- ANK1 (ankyrin 1)
- CLTB (clathrin light chain B)
- AOX1 (aldehyde oxidase 1)
- CIB2 (calcium and integrin binding family member 2)
- FBXO11 (F-box protein 11)
- PLK1 (polo like kinase 1)
- KLF9 (KLF transcription factor 9)
- DLEC1 (DLEC1 cilia and flagella associated protein)
- IL1RN (interleukin 1 receptor antagonist)
- PTMA (prothymosin alpha)
- CEP76 (centrosomal protein 76)
- CHGA (chromogranin A)
- FAS (Fas cell surface death receptor)
- H2AX (H2A.X variant histone)
- KPLCE (KPRP N-terminal and LCE C-terminal like protein)

Down-regulated or lower (79):
ABCD3, ACVR1B, ADRA1A, AGPAT5, AKIRIN2-AS1, AKR1A1, ALDH9A1, ALDOA, AP3S2, APMAP, ASXL2, ATOX1, ATP6V0A4, AZGP1P1, B4GALT4, BABAM2, BECN1, CAPZA2, CAT, CCHCR1, CCL17, CCL5, CCL8, CDC14B, CEBPZ,
CHRNA5, CLEC1B, COASY, CTSE, DAXX, EIF2B3, ENPP1, FAM86B1, FBXO21, FKBP14, FPGS, FSHB, GBP1, GTSE1, HINT1, HLA-DRA, HTATSF1, ICMT, IL16, KIF2C, KIF5B, KIR3DX1, LAMB4, LOC440434, MAP2K2,
MARS1, MBOAT7, MELK, MICALL1, MVB12B, MYDGF, NALF2, NHLRC2, NRIP2, NRIP3, OARD1, OPRM1, PLEKHH3, PREPL, PSORS1C2, PTPN21, RALGDS, RBMX, RREB1, SLC26A1, SMYD3, SOX11, SQOR, TMEM230, TMT1A,
TRAM2, YRDC, ZBTB3, ZNF821
